BBS12
Homo sapiens, CM4AI KOLF21J CRISPRi Gene Perturbation Atlas, Harmonizome

Up-regulated genes (224):
ABCB1, ABCC11, ABRAXAS2, ACADS, ACAN, ADGB, ADGRF1, ADH6, AGBL4, AIFM3, AK5, ALLC, ALOX15, ANXA1, APLN, APOLTP, ARG1, ARHGAP11A, ASB12, ASB15, ATPAF2, BAIAP3, BCL2L15, BCL3, BPIFC,
BRPF3, C2CD4B, C2orf78, C2orf80, CABCOCO1, CARNS1, CCDC183, CCDC27, CD177, CD274, CFAP276, CFAP299, CFAP61, CFAP97D2, CHIT1, CIMIP2B, CLCF1, CNTN1, CNTNAP2, COBL, COX7B2, CPO, CSDC2, CSTF1, CSTL1,
CWH43, CXCL13, CYP26B1, CYP27B1, DCN, DCUN1D4, DHDH, DLX4, DNAJC24, DRP2, DTWD2, ERLN, EVPLL, F2RL3, FAM110B, FCAR, FCER1G, FCRLB, FGD2, FGF17, FLRT2, FUT3, G6PC2, GAD1, GALR3,
GCOM1, GDPD3, GFI1, GLDC, GPR101, GPR151, GUCY2F, HBA1, HGD, HLF, HMGCS2, HPGD, HRCT1, HSD11B1, HSD17B1, HTR3B, HTR3C, IGF2, IGFL2, IHO1, IL4I1, INSM1, INTS2, ITGA5, ITGB3,
JCHAIN, KCNA2, KCNE1, KCNJ9, KCNK9, KIAA0513, LCN1, LDLRAD2, LGALS9, LGR6, LMNTD2, LOC102724877, LONRF2, LRRC15, LRRC36, LRRC73, LSM2, MAB21L2, MAGED4, MAP10, MAP3K19, MAPK11, MCF2, MMP28, MOGS,
MUC15, MYOZ1, MYPN, NEK9, NFIA, NHERF4, NIPAL4, NLRP1, OAT, OOSP3, OPN1SW, OR1M1, OR2A25, OR4M2, OR6F1, PATE1, PAX7, PCDH19, PCDHAC1, PCDHGB2, PELI1, PFN4, PGC, PIGZ, PLCXD3,
PLIN4, PNLIPRP3, POTEF, PPP1R14A, PRKDC, PROM2, PRSS53, PSD2, PTPN13, PTPRQ, RD3, REG4, RGPD4, RGS13, RGS16, RLBP1, RSPH4A, SDE2, SEC24B, SEMG1, SERPINA5, SERPINB10, SFSWAP, SH3PXD2B, SLC11A1,
SLC13A5, SLC22A16, SLC22A7, SLC25A2, SLC25A45, SLC30A4, SLC6A12, SLC6A4, SLC9A2, SPATA16, SPATA31F1, SPMAP2L, SPN, TAS1R1, TBX1, TGFBR2, TIGIT, TLR5, TMEM31, TMEM86B, TMIE, TMIGD2, TMPRSS11F, TNFRSF18, TNFSF15,
TNNI1, TRIM27, TRPV6, TSNAXIP1, TSPAN1, TTC34, TWIST1, UBA2, UBAP2, UNC13C, USH1G, VARS2, VEGFD, VSIG10L2, VTN, WNT4, XCL2, ZCCHC9, ZEB1, ZFP30, ZFP92, ZNF541, ZNF544, ZXDC
